# LJP009 PC3 24H-dabrafenib-3.33

Organism: Homo sapiens
Source: Enrichr library LINCS L1000 Chem Pert
Set type: genes differentially expressed after treatment with a drug or compound
Resource: https://clue.io/

Up-regulated or higher (35):
PHLDA1, RRS1, PSPH, VAV3, OAT, CBS, CD59, LMCD1, ALDH5A1, MFAP5, SCNN1A, DNAJC6, DHCR24, ASNS, MYBL1, CRISP3, SLC7A5, GDF15, SEL1L3, CDH2, BASP1, CYP4B1, IGFBP2, TOX, NIBAN1,
RBP1, MTHFD2, PRDX2, PSAT1, KRT81, PHGDH, FOLR1, SGCE, GSTA1, XIST

Down-regulated or lower (39):
- A2M (alpha-2-macroglobulin)
- CA12 (carbonic anhydrase 12)
- CALD1 (caldesmon 1)
- CD200 (CD200 molecule)
- CD34 (CD34 molecule)
- CD74 (CD74 molecule)
- CD93 (CD93 molecule)
- CRIP1 (cysteine rich protein 1)
- CX3CL1 (C-X3-C motif chemokine ligand 1)
- CXCL9 (C-X-C motif chemokine ligand 9)
- DPYSL2 (dihydropyrimidinase like 2)
- DST (dystonin)
- EGLN3 (egl-9 family hypoxia inducible factor 3)
- EMP3 (epithelial membrane protein 3 (MAM blood group))
- ENPP2 (ectonucleotide pyrophosphatase/phosphodiesterase 2)
- GBP1 (guanylate binding protein 1)
- GBP2 (guanylate binding protein 2)
- GJA1 (gap junction protein alpha 1)
- GUCY1A1 (guanylate cyclase 1 soluble subunit alpha 1)
- HLA-DQA1 (major histocompatibility complex, class II, DQ alpha 1)
- HLA-DQB1 (major histocompatibility complex, class II, DQ beta 1)
- KYNU (kynureninase)
- MKNK1 (MAPK interacting serine/threonine kinase 1)
- MMP9 (matrix metallopeptidase 9)
- MTUS1 (microtubule associated scaffold protein 1)
- NRIP1 (nuclear receptor interacting protein 1)
- OLFM1 (olfactomedin 1)
- PECAM1 (platelet and endothelial cell adhesion molecule 1)
- PLOD2 (procollagen-lysine,2-oxoglutarate 5-dioxygenase 2)
- PLPP3 (phospholipid phosphatase 3)
- RGS5 (regulator of G protein signaling 5)
- RPS4Y1 (ribosomal protein S4 Y-linked 1)
- S100A7 (S100 calcium binding protein A7)
- SELE (selectin E)
- SOX9 (SRY-box transcription factor 9)
- SPARC (secreted protein acidic and cysteine rich)
- TCF4 (transcription factor 4)
- TFAP2B (transcription factor AP-2 beta)
- VWF (von Willebrand factor)
